Organism: Homo sapiens
Source: Enrichr library LINCS L1000 Chem Pert Consensus Sigs
Set type: genes differentially expressed after treatment with a drug or compound
Resource: https://maayanlab.cloud/sigcom-lincs/#/Download

Up-regulated or higher (247):
ABCG2, ABHD6, ACOT13, ACYP2, ADA, ADH5, ADI1, AK4, ALG5, ANOS1, ANXA1, APBB2, APMAP, AQP4, ARHGDIB, ARPC5, ARPP19, ASS1, ATF3, ATG5, BAALC, BBOX1, BCAP29, BHLHE41, BIRC5,
CA2, CARTPT, CASP7, CD300A, CD48, CD53, CD86, CDCA4, CDK1, CFI, CGRRF1, CHI3L1, CKS2, CLDN8, CLIC5, COMMD10, COMMD8, COPS4, COQ10B, COX5B, CRIP1, CRIPT, CRYAB, CRYZ, CTNNA2,
CTSO, CXCL8, CYB5A, CYBRD1, CYTIP, DCTPP1, DCUN1D1, DIRAS3, DMAC2L, DNTT, DOK5, ECI2, EDN3, EIF5A, EMX2, ENPP4, EPCAM, ERP44, ETNK1, EVI2A, EXOSC4, F2RL1, F3, FABP7, FAM107A,
FAM162A, FKBP14, FOXG1, FRZB, GABARAPL2, GALNT6, GATM, GFAP, GGH, GINS1, GJA1, GLIPR1, GNAS, GOLT1B, GPR65, GPRC5A, GPX1, GSTO1, GTF3A, GTPBP8, GUCY1A1, GUCY1B1, HEY1, HILPDA, HOPX,
HSBP1, HSPA2, HTRA1, HUS1, ICAM2, ICAM3, ID3, IER3IP1, IL15, IL1R2, ISCA1, ITM2C, JMJD6, KCNJ16, KRT20, LAPTM5, LAT2, LBP, LDB2, LEFTY1, LMO2, LOX, LPAR1, LPXN, LRRN3,
LSM1, LSM4, LTF, LXN, LY75, LY86, LYN, LYRM4, MAP2K6, MAT2B, MDK, MEOX2, METRN, MREG, MRPL13, MRPL15, MRPL39, MRPL58, MRPS7, MT1E, MT1F, MT1G, MT1H, MT1HL1, MT1M,
MT1X, MT3, MYBPC1, NANS, NAT1, NDUFA8, NDUFB5, NLRP2, NMB, NME1, NNMT, NPTX2, NSL1, NTRK2, NUDT9, NUP37, NXT1, P4HA1, PAK1, PAQR3, PCK1, PCLAF, PCSK1, PDCD10, PDE1A,
PEX2, PLAC8, PLIN2, PLPBP, PMP2, PNP, POLE2, POLE3, PON2, PRPF4, PSMA3, PSMA5, PSMA6, PUF60, QDPR, RBP1, RCN2, RFTN1, RGS4, RNASE1, RPA3, RPL26L1, RPP40, RSL24D1, SALL1,
SAMSN1, SASH3, SCG5, SCGB2A1, SCRG1, SELENOT, SERPINB9, SH3BGR, SIVA1, SKP1, SLC1A1, SLC1A3, SLC26A3, SLC2A5, SLC35A5, SLC4A4, SLN, SPARCL1, SPINK2, SPON1, SRGN, SRPX2, STK17A, STOM, TCEAL9,
TEX10, TEX30, TIMM8B, TMEM100, TMEM14B, TMEM38B, TMEM47, TMT1A, TPGS2, TPM4, TPST2, TRAPPC3, TSNAX, TSPAN13, TSPAN6, TTC1, TXNDC15, TXNDC9, TXNL1, UCHL1, ZG16, ZNF586

Down-regulated or lower (244):
ADGRG6, PRPF3, COL14A1, FLNB, DYNC1H1, ZDHHC11, NKX3-1, YBX3, SUN1, KRT23, GOLGA8A, JAK1, MGAT4B, AUTS2, MYH9, FAM50A, GLG1, PRRC2C, TSC2, ERBB3, ATP2A2, GTF3C1, DHRS1, IRAK1, SF3B2,
UBR4, PNN, PMP22, AP1G2, MICAL1, MAPK8IP3, YY1AP1, ZCCHC14, KDM6A, SRPX, NBPF10, NOP2, DCBLD2, COL7A1, DST, CCNL2, DGCR2, COL15A1, TGFBR2, FBXW4, SNRNP70, CRISPLD2, ADCY1, LUM, APOD,
GNA11, TOX3, ACADVL, TPSAB1, MAF, KLF5, COL5A2, USP47, IFI44L, KLHDC10, CAPN3, TXLNA, TARDBP, TTC39A, CFD, CRTC3, SH3BP4, NISCH, TUT4, NAV2, USP7, PEG10, CYTH1, TGFA, DDAH1,
KAZN, SMC1A, FNBP4, NRP1, RBM6, CITED2, VPS13B, F13A1, GPATCH8, LSM5, GAPDH, TGFBR3, PKD1, IFRD1, PCF11, STEAP3, CADM1, SOX9, NUPR1, MED13L, KIF2C, PER3, TBL1X, TM7SF2, CREB1,
COL16A1, SFRP1, PLXNB2, SMARCC2, ITPR3, PAN2, ELF5, L1CAM, ARID1A, TTC3, ZZEF1, ITGB1, BTBD3, SETDB1, TNFAIP2, AKR1C2, DVL3, NOTCH2, DGCR8, TPR, SEMA3C, AGR2, ACSL1, THOC2, LAMB3,
UPF3A, DOCK9, SLC35E2B, AP3D1, SPEN, PRAME, HOXC10, RBM5, WWC3, RSRP1, BRD1, ABCC10, REPIN1, SRRM2, PNISR, MLLT11, SLC6A14, EPS8, MX2, FBLN1, ITGA6, SLC25A6, NDRG1, ASNS, ZNF692,
LEF1, DMXL2, REV3L, CCP110, NPIPA1, CREB3L2, KMT5B, MICALL2, GABBR1, IRS1, CRYBG1, PBX3, SYT1, SERPINB2, OGT, SRSF4, STK39, HNRNPH3, PILRB, MGP, TSPAN4, RELB, ENAH, RNPEP, CEACAM6,
COCH, GOLGB1, NKTR, ARGLU1, CDK5RAP3, ZSWIM8, POGK, UGDH, CSDE1, IGFBP5, PLXNA1, LUC7L3, TPSB2, DRAM1, SVIL, PLXNA3, QPCT, HNRNPU, AKAP9, MYB, PLCB4, NID1, TRPM4, EPS8L2, ARHGAP17,
NUCLEOLIN, PRKCZ, SON, CXCL13, MTMR11, DLX2, IGSF3, MAN2A1, AKR1C1, TSPAN8, DPYSL3, S100A11, BTAF1, LPP, FABP4, ZNF638, STAT1, ADCY9, FAM168B, MET, BCL2L2, SERTAD2, TUBB2B, PDE4DIP, PRTN3,
TBX3, NXF1, TCN1, LYST, FLNA, TUG1, ITSN2, MTMR3, CCDC92, STUB1, EEF2, ST6GALNAC2, CRISP3, ZC3H11A, CTDSPL, HERC1, KIF1B, RBCK1, FUBP1

Set: Granisetron
